CRCGN017_MCF10A.WT.HP_24H:I21
Homo sapiens, Harmonizome dataset Carcinogenome Chemical Perturbation Carcinogenicity Signatures

tributyl phosphate 11.11 um perturbation at 24 h in MCF10A.WT.HP (Carcinogenome)

Set type: small molecule perturbation
Association: gene-small molecule perturbation associations by differential expression of gene following small molecule perturbation
Measurement: gene expression by L1000 assay

Increased expression (25):
SPAG4, ABCC5, PTGS2, ST3GAL5, USP7, TIAM1, HBB, HBA1, WIF1, TGFBR2, FGFR4, SESN1, TMEM186, RPP40, KDM5D, DDX3Y, IL2RG, DHRS2, RNF43, ZBTB38, BBLN, LCMT1, NDUFA8, TIMM17B, EIF1AY

Decreased expression (29):
KRT14, DNAJA3, SLC25A46, CRK, COPS7A, NT5DC2, MSN, XPO7, HEATR1, CD81, FKBP4, ACAA1, PRSS22, CHORDC1, COTL1, WASHC4, SECTM1, KDM5C, HPSE2, PGPEP1, CIAPIN1, CXCL6, SERPINB4, SMC1A, LOC124905557,
PFN1, WDR91, PHACTR4, DAAM2
